# RNF2 KD human GSE23035 sample 2172

Organism: Homo sapiens
Source: Enrichr library Gene Perturbations from GEO
Set type: genes differentially expressed after knockdown, knockout, mutation or overexpression of the named gene
Resource: http://www.ncbi.nlm.nih.gov/geo/

Up-regulated or higher (284):
LOC152225, F2RL2, DDB2, HCFC1R1, ENTPD7, ADAMTS6, RNF41, CFAP58, LOC100996579, UBE2QL1, SPOCK1, EIF4A3, TPK1, DPYSL2, COL22A1, RSKR, LINC01139, BDKRB1, NFKBIZ, TMEM200A, KITLG, PDCD1LG2, LPCAT1, HECTD3, LINC00326,
TGIF2LY, RETSAT, TTC13, CNIH3, LCP1, MTMR2, PMM2, EPHB1, PRR9, INSIG1, CANT1, BNC2, BABAM2, TRIM9, HSPA1A, CLDN1, TRAPPC6A, LOC442028, FGF1, TBC1D14, ARMC10, ANXA4, COL11A1, AOC2, ANOS1,
DCBLD1, TXNIP, SQLE, VANGL2, EPHA4, LOX, MFAP5, PDXP, NRIP3, FN1, PRORSD1P, KRTAP2-3, TAP1, CXCL3, CYP51A1, ADAM1A, LOC100287628, RAP2C, MRPL45, KRT34, BBOF1, DAW1, IL13RA2, PDP1, FLJ37786,
STMN2, PRAG1, CYB5R3, CYFIP2, CDH10, KRT33A, PIERCE2, MAP4K4, SPRY2, ARL6, ARHGDIA, LOC100286925, LOC441601, SPARC, INPP5A, PCDHB5, ADAMTS1, TMEM45A, SCN3B, DUBR, PTX3, TMEM231, TTYH3, LOC100505712, LARP6,
C18orf32, FAM120B, ACADL, CHMP3, PCDHB10, FLVCR1, VEGFC, ADAMTSL1, MFAP2, LOC100507286, PHLDA1, TMEM71, MB21D2, SUGCT, GDI1, WASF3, COQ6, DHCR7, C3AR1, TGFBI, EXT1, CORO2B, ANKRD20A5P, SERINC5, C5orf46,
LRRC49, FGF5, SH3GL2, RNF44, ANKRD52, PCDHGA4, OSCP1, DET1, TENT5C, INSC, PHF2P1, TTC7B, MFSD1, LOC79160, OLFML3, DACT1, DNAI3, TSPAN13, ENPP2, ENC1, PCYOX1L, MICB, PROS1, GPR87, ITK,
MIGA1, COL1A1, MMGT1, FAP, IL7R, CHN1, MGC24103, MMP3, FAM174A, ARHGEF9, NDUFA1, LINC00165, YRDC, RYR1, ZNF667, HMGCR, DDAH2, AMPD2, TRIB2, PANK1, LOC645261, TENM2, CHSY1, MICAL2, SYNE1,
TMEM230, HAPLN1, SPG21, OCRL, MSMO1, SERPINH1, CFAP263, SERTAD3, EGR1, XDH, ROGDI, LIAT1, IRS1, ESM1, GDAP1, KLF11, MGAM, TAGLN3, ALMS1-IT1, MICA, PTGS2, SPINK6, SESN2, KRT17, TRIM58,
LOC100130992, FKBP14, SLC16A2, TSPAN5, KRTAP4-9, COL5A2, SLN, LOC100130476, STRN4, MEX3B, PDGFC, CCNI, SOX4, GUSBP5, LINC00973, SCG2, CYSTM1, MIR100HG, COL3A1, DNM3, ADAM19, INSL4, LOC100288675, ARRDC4, NTPCR,
RGS4, KCTD13, HIF1AN, AP3M1, LOC340340, PRICKLE2, FCRLB, DPCD, SDC4, FLRT3, BDNF, DKK1, NAP1L5, BCL2A1, RIPK2, DSEL, RSPH1, PIP4K2C, BPGM, TUBA1A, BCL9L, VPS41, DCBLD2, LOC100130705, DNAAF4,
TMEM158, SLC10A3, KRT81, NELL2, CERK, CCDST, HSPA1B, MARCKSL1, TUBB2A, NEU1, LOC643072, LTBP1, UQCRC1, MAN2A1, AGPAT4, ZEB1-AS1, DISP2, COL5A1, SPATA2, NEFL, DGKI, PCDHB2, CARM1, TBC1D23, TRIM22,
GMPR2, RAP1GAP2, ANTXR2, LOC100505592, CCND2, STARD4, CAVIN2, TAGLN, DPY19L3

Down-regulated or lower (315):
ABCB10, ABRACL, ACBD5, ACOX2, ACSL3, ADAM10, ADAMTS3, ADGRE1, AGL, AIFM1, AK2, AK3, AKR1C3, ANKRD1, ANKRD46, ANP32A, APOBEC3B, APOO, APTX, ARL13B, ARL14, ARL14EP, ARL6IP5, ARL6IP6, ARMC1,
ASAP2, ASF1B, ATAD2, BAP1, BEX5, BIRC5, BOLA1, BRCA1, BRCA2, BRIP1, C19orf48P, C4orf46, C9orf78, CA2, CANX, CASP3, CBFB, CCDC43, CCNE2, CCT2, CD164, CD2AP, CDC25A, CDC45, CDC5L,
CDC6, CDK1, CDK8, CDR2, CENPQ, CES1, CHRAC1, CIAO2B, CISD1, CNEP1R1, CNN1, COA7, COPS3, COPS5, COX7C, CPNE3, CREG1, CRYAB, CSRP3, CUL4B, CYB561A3, DBF4, DCAF16, DCLRE1A, DCTN4,
DDAH1, DDIAS, DEK, DENND6A, DERA, DNAJB14, DNTTIP2, DSN1, EEF1A2, EID2B, EIF2S1, EIF3J, EIF5A2, ELK3, ELMOD1, ELOVL4, ELOVL6, ELOVL7, EMC4, ENDOD1, EPB41L3, EXOC5, EXOSC8, FAM111B, FAM169A,
FAM177A1, FAM216A, FAM8A1, FIRRM, FOLR1, FTSJ1, FUNDC1, FUT8, GALNT1, GAN, GCLM, GEN1, GHR, GIN1, GINS1, GINS3, GLCE, GLTP, GMFG, GMNN, GNG10, GNPDA2, GOLT1B, GORASP2, GPAT3,
GPR137C, GPR19, GPR65, GRAMD1C, GYS1, H2BC4, HACD2, HACD3, HASPIN, HAUS6, HCCS, HEG1, HLTF, HMMR, HOXA5, HOXA9, HSPB3, IGFBPL1, IL13RA1, IL2RB, INHBE, JKAMP, KIF15, KISS1, KLHL15,
KLHL23, KPNA3, KPNB1, LANCL1, LAP3, LAPTM5, LCOR, LDHC, LIN28B, LMBR1, LOC100131262, LOC100310756, LOC100506100, LOC100506501, LOC100506563, LOC100506895, LOC100507263, LOC102724927, LOC150051, LOC729732, LRIG3, LRRC58, MALAT1, MAP1LC3B, MAP3K7,
METTL21A, MFF, MILR1, MLH1, MPC2, MRPL46, MT-ND6, MTFP1, MTUS1, MYH10, NCAPH, NCEH1, NDUFAF2, NEDD4, NEK7, NFU1, NKIRAS1, NOC3L, NR0B1, NR1D2, NSMCE2, NUP43, NUP58, NXT2, OVOS2P,
PAPOLA, PAQR5, PARK7, PBK, PCNP, PDP2, PELI2, PEX12, PGBD3, PGCKA1, PGRMC1, PIK3AP1, PLAC8, PLEKHA2, PLS1, PLSCR4, POLE2, PPIP5K2, PPP1CC, PRKACB, PRKAR1A, PRSS35, PRTFDC1, PSAT1, PSIP1,
PTPN11, RAB28, RAC2, RAD51AP1, RAI14, RB1CC1, RBL1, RESF1, RFC3, RFX5, RGS9, RHNO1, RMI2, RMND5A, RNASEH2A, RNF13, ROBO1, RPAP3, RPL7L1, RRM1, S100A4, S100PBP, SAA2, SAMTOR, SAV1,
SCML1, SECISBP2L, SEPTIN10, SETD7, SGPP1, SKIC3, SKP2, SLBP, SLC17A5, SLC25A43, SLC35A5, SMC2, SMIM20, SNHG4, SNX13, SNX18, SPAG1, SPP1, SRFBP1, STAM, STEAP1, STYK1, STYX, SUCO, SUV39H2,
SWI5, SYAP1, SYT14, SYTL5, TBC1D8, TEX19, TFAM, TGFBR3, THAP10, THAP5, TLCD4, TMED7-TICAM2, TMEM184C, TMEM205, TMTC3, TNNC1, TPM4, TRIM16, TRIM23, TRMT1L, TST, TUBA4A, TWSG1, UBE2A, UCHL3,
UHMK1, USO1, USP1, UVRAG, UXS1, WDHD1, WFDC21P, XRN2, YIPF5, YOD1, ZBTB18, ZBTB41, ZNF267, ZNF367, ZSCAN31

Study: GSE23035
